Organism: Homo sapiens
Source: Harmonizome dataset Carcinogenome Chemical Perturbation Carcinogenicity Signatures
Set type: small molecule perturbation
Association: gene-small molecule perturbation associations by differential expression of gene following small molecule perturbation
Measurement: gene expression by L1000 assay

Increased expression (26):
- ABCC5 (ATP binding cassette subfamily C member 5)
- P4HTM (prolyl 4-hydroxylase, transmembrane)
- HERC6 (HECT and RLD domain containing E3 ubiquitin protein ligase family member 6)
- RPL39L (ribosomal protein L39 like)
- NFIL3 (nuclear factor, interleukin 3 regulated)
- MAP7 (microtubule associated protein 7)
- GNAI1 (G protein subunit alpha i1)
- TIAM1 (TIAM Rac1 associated GEF 1)
- MAST2 (microtubule associated serine/threonine kinase 2)
- PEX11A (peroxisomal biogenesis factor 11 alpha)
- CEP57 (centrosomal protein 57)
- GPER1 (G protein-coupled estrogen receptor 1)
- LCN2 (lipocalin 2)
- CARMIL1 (capping protein regulator and myosin 1 linker 1)
- CLPX (caseinolytic mitochondrial matrix peptidase chaperone subunit X)
- JADE2 (jade family PHD finger 2)
- PPP1R13B (protein phosphatase 1 regulatory subunit 13B)
- VGLL4 (vestigial like family member 4)
- NOSIP (nitric oxide synthase interacting protein)
- MINDY1 (MINDY lysine 48 deubiquitinase 1)
- ANO1 (anoctamin 1)
- CHEK2 (checkpoint kinase 2)
- TNIP1 (TNFAIP3 interacting protein 1)
- IKBKE (inhibitor of nuclear factor kappa B kinase subunit epsilon)
- GPATCH8 (G-patch domain containing 8)
- DDX42 (DEAD-box helicase 42)

Decreased expression (16):
- LDHD (lactate dehydrogenase D)
- IARS2 (isoleucyl-tRNA synthetase 2, mitochondrial)
- TRIB3 (tribbles pseudokinase 3)
- CASP7 (caspase 7)
- SNX11 (sorting nexin 11)
- CDC20 (cell division cycle 20)
- CNDP2 (carnosine dipeptidase 2)
- TUBB6 (tubulin beta 6 class V)
- TLR4 (toll like receptor 4)
- LOC124907782 (dual specificity protein phosphatase 22)
- SLC7A5 (solute carrier family 7 member 5)
- REEP5 (receptor accessory protein 5)
- FAIM (Fas apoptotic inhibitory molecule)
- SMNDC1 (survival motor neuron domain containing 1)
- IDH1 (isocitrate dehydrogenase (NADP(+)) 1)
- OXA1L (OXA1L mitochondrial inner membrane insertase)

Gene set: CRCGN014_HEPG2_3H:I10
4,8-dihydroxy-2-quinolinecarboxylic acid 20.38 um perturbation at 3 h in HEPG2 (Carcinogenome)
